Gene set: SAMSN1
Organism: Homo sapiens
Source: Harmonizome dataset LINCS L1000 CMAP CRISPR Knockout Consensus Signatures
Set type: gene perturbation
Association: gene-gene associations by differential expression of gene A following perturbation of gene B
Measurement: gene expression by L1000 assay
SAM domain, SH3 domain and nuclear localization signals 1. SAMSN1 is a member of a novel gene family of putative adaptors and scaffold proteins containing SH3 and SAM (sterile alpha motif) domains (Claudio et al., 2001 [PubMed 11536050]).[supplied by OMIM, Mar 2008] (NCBI Entrez Gene Database, 64092)
Link: https://ncbi.nlm.nih.gov/gene/64092

Increased expression (249):
ZDHHC6, GAPDH, OLFM4, DACH1, CDC42EP3, PUF60, LCN2, CLCA1, EPHB2, FABP1, DEFA5, DEFA6, PRUNE2, PDLIM3, WT1, NPTX2, PLAT, DEGS1, REG1B, ARID4A, FRZB, REG3A, BCHE, SNCA, VCAM1,
UGT2B17, ACAT2, TRAF5, CHI3L1, TYRP1, DNMT3A, IGFBP2, REG1A, AKR7A3, RAPSN, LGR5, TMEM158, AKR7A2, TMEM106C, RNASE1, SMTN, MSMO1, TPSAB1, SDC1, CXCL14, ACTL6A, MMP9, PLN, CDH3, GPM6A,
NSL1, SLC37A4, SPINK4, CASP1, INSIG1, PRIM1, COG2, GAL, ARG1, KCNMB1, MUC2, F12, PLA2G2A, SAMSN1, RPS5, NSG1, TSPAN12, MYB, RPA3, CDC45, ELOVL6, EPHX2, LBR, HADHA, PPA2,
KRT2, TXNDC9, HMGN4, CD200, TRIB2, SELENBP1, JCHAIN, TK1, CD300A, RNF43, ACSL5, GARS1, NVL, CD320, SEMA4C, GLB1L2, PRKACB, RNF144A, HMGN2, TRMT5, STK26, ZG16, FXYD6, CDHR1, HMGN5,
HMMR, PID1, PCP4, CYP51A1, HPGD, DNASE1L3, CLGN, SORL1, DCT, DNAJC12, CLDN3, MCM6, ANGEL2, DCXR, C7, VPS51, PSRC1, PMEL, INSM1, DENND2B, PPP3CB, SLC44A4, NCAM1, BCL11A, ENTR1,
NUSAP1, GGA1, DHCR7, CCL20, AKR1B1, POLE2, LCK, HMGB2, CEP15, GGCT, NMU, FCGBP, NES, CYP2A6, PDGFRA, MDK, ASB13, DEFA4, CCNF, LORICRIN, ERI2, SPON1, EIF3L, SLC38A10, PRG2,
IDH2, FGFR1, GINS2, GALNT6, ST6GALNAC5, CERK, ITGA8, LAPTM4B, SCG5, DHX40, TMEM14B, BPHL, DSC1, MYO1D, PIMREG, PLK1, SETMAR, CLC, KIF18B, KIF15, L1TD1, VPS72, BIRC5, LAMP5, ADCY2,
MCUB, CCL21, GSTO1, CDC7, DBF4, STK10, NBL1, ATG4B, SALL2, EML3, CBX3, SPCS3, EPHX1, CDCA4, KCNN2, EFHC2, PCK1, MRPL2, SIRT5, ESR1, APOC2, FAM117A, DLGAP5, FLNC, GINS1,
KCNS3, CRABP2, FADS1, ALDH1B1, MYCN, KLHL23, PSIP1, LSS, SNCAIP, SLC2A4RG, DTYMK, RPS4Y1, SERPINE2, SPC25, NR2F1, TMX1, RAB1B, CDC20, HMGB3, NDUFA9, SQLE, BCS1L, CHD1L, NPM3, PTP4A2,
PTTG1, GLO1, AURKA, ENG, TM7SF2, BRCA1, SRD5A1, LGALS13, PCYOX1L, EIF2AK2, ZBTB18, INPP5A, CD52, SLC26A3, OIP5, MINPP1, DACT1, PCOLCE2, TECR, AIF1, SKP2, FANCL, DSCC1, PDLIM7

Decreased expression (249):
SYNGR3, ANXA1, IFI27, HSPA1A, DHRS2, HSPB8, ALDH1A1, DKK1, ATF3, RGCC, SPRR3, ADM, GPRC5A, FABP4, CRYAB, CDKN1A, AREG, COL15A1, AKR1C2, TRIM22, PPARG, SLC31A2, TACSTD2, TM4SF1, KRT13,
TNNC1, FHL2, AKR1C1, S100A10, KRT7, EGR1, MYOF, CD55, MAGEA3, FABP5, PERP, ISG15, IGF2BP3, DDX21, MGLL, TAP1, HSPH1, MYBPC1, EMP1, TGFA, ABHD4, PLK2, NFKBIA, KRT14, TCIM,
KYNU, MCL1, ANXA3, FN1, PHLDA1, TFPI, MBD1, SGK1, APOLD1, MAP1LC3B, TPD52L1, SAT1, CAV2, OPHN1, RCAN1, DNAJA1, SIK1, KLF4, IFIT1, AKR1C3, NEAT1, MAGEA1, CASP2, DEFB1, MX1,
CFD, RAB11FIP1, RBMS1, ADAM10, PRNP, CCN2, STC2, MVP, EGR2, SCD5, MAGEA12, CLIP1, SNAPC1, CA2, NEU1, PPP1R15A, SERPINB2, FNDC3B, MLLT11, MKNK2, IL6ST, STOM, CCNA2, MIR22HG, HMOX1,
RIPK2, ASAP1, NELL1, LEPROT, CST1, IRS1, TGFBR2, PMAIP1, RND3, ISG20, BAG3, ZMAT3, GABARAPL1, KRT15, CXCL8, MET, MAL, CLU, UPK1B, KRT17, SPATS2L, ITGA6, EIF5B, ID1, PRSS23,
MTCL1, GLUL, BHLHE41, CASK, ABAT, THBD, ACAA1, H2AC6, JAK1, SLPI, GAB2, NOLC1, MCM2, HSP90AA1, PSCA, SEMA3G, SLC2A3, IL1RN, RBM47, OXTR, HSPA6, UBA6, IFI44L, FDX1, TRAM1,
F2RL1, ELL2, HDGFL3, MAGEA4, TENT5A, MRPL18, TESC, ARMCX3, MTUS1, VWF, FLRT3, AIM2, AFF1, SEC14L1, RDX, SFRP1, TMPRSS11E, PDK4, UBE2H, OAS3, ABCG2, G0S2, DENND5A, RELB, DOCK9,
ANXA2P2, CNOT4, APOL2, SLC6A14, FOXD1, ID3, IFI16, TSC22D2, RAB1A, BIRC3, MBD2, IL6, DNAJC6, TP63, VAMP8, CYBA, OLFML2A, OAS1, ZNF165, DST, LAMB1, L1CAM, MT1X, IFIT3, PINK1,
KRT18, CAMK2N1, TBC1D9, MYC, KLF6, CLDN1, MT1M, DNAJB2, FKBP5, ATP6V1C1, BCAR3, SLC1A1, TNFRSF10B, TNFAIP2, HLA-B, RAB9A, TAF9, FOSB, DUSP5, SERPINB8, NAMPT, AQP3, SAMD9, EIF5, PLAAT3,
KCNJ16, GLRX, MUC5B, POLR2D, CAVIN2, SASH1, RALB, CTSZ, MITF, H2BC5, AKR1B10, CYP1A1, PPP2CB, EIF6, EPS8L2, NUDT9, NTRK2, DRAM1, GSTK1, COL5A2, HSPD1, PRRG1, UBE2B, OPTN
